Organism: Homo sapiens
Source: Enrichr library Sciplex Drug Perturbation Signatures 2025
Set type: genes differentially expressed after treatment with a drug or compound
Resource: https://jaspar.elixir.no/

Up-regulated or higher (499):
FRS2 CCT5 TBC1D23 AGO2 ZC3H13 HACD2 MIB1 STRBP ATG7 RFX7 DAGLB OTUD4 D2HGDH USP6NL KATNBL1 CCDC142 AAGAB ANAPC16 CCDC88A TPX2 TTC17 ATL2 ZGRF1 GAB2 PDPR
SEC61A1 CCAR1 RHOT1 CANT1 APBA2 SLC38A10 EIF2AK1 MBOAT2 MIER1 COP1 ALDH1A2 WNK1 ACD LYN CA8 SORCS1 EXPH5 ACSS2 GMDS HBG1 PPP2R5E DNAJC11 NOL10 GPR137 NUCKS1
RNF138 PRKRIP1 UNK ATF6 MPHOSPH9 FBXO42 DARS1 SDCCAG8 YIF1B GLRX3 PHACTR4 CNOT1 MGAT5 BACH2 ZNF33B HIPK3 CHST11 TAB2 GTF2IRD1 UBTF SEM1 LYST MTA3 USP3 RPLP1
PPARD OS9 MTHFR ATP7B ATG10 NCOA3 NUP214 SIRAL2 ODF2 ANK1 ZBTB20 XPO6 HBA2 PUM1 KCNK1 PTBP3 BICD1 DDOST TANK TNRC18 TAMM41 ZDHHC14 SLC35D4 KSR1 SLC10A7
MAPK8 KLHL24 TASOR2 NSMCE1 NSMCE2 RRM1 KIF4A TULP4 CCDC82 CUL3 CCT2 ACBD3 ZRANB2 GCLC FBH1 POC5 IPO9 TMEM267 LUC7L ARL15 PDS5B RINT1 TNPO3 SUZ12 BLVRB
ABCB10 ZFPM2 SUPT3H RBM41 SPG11 ST3GAL2 CHPT1 PDIA6 ITGA5 THRB PDS5A GMPR NAE1 XKR3 TAGLN2 ATXN2 UGGT1 SLC25A21 RANBP9 TSPAN14 COL6A5 UBE3A CHCHD3 RPS29 FUT8
KCNK5 USP20 MYL6 TAF5L LIN7A KLHL29 TRIM33 RAI14 NMU RSRP1 DCAF5 TBC1D5 DNAJC10 KDM4B R3HDM2 YTHDF1 MAP4K3 FBXL4 GOLM2 SAMD4B NLRP2 HSP90B1 HNRNPA3 RAB31 PDCD11
FAM222B LTBP4 KCNQ5 TBC1D32 RPS6KC1 ZNF212 PRKN PPP4R2 PPP2R2A MRPS35 CLIC4 DAPK1 STAT3 GPHN FBXO34 KIF13A HBG2 COL25A1 CARNMT1 LITAF G3BP1 MRPS27 AGPAT4 TARBP1 BCL2L1
XPO7 ATP8B2 BIN3 ARHGEF12 RAI1 SIL1 MCM3 TSEN54 HBS1L LNPEP WNT5B ZNF652 ADAM17 RRP1B LCLAT1 ZSCAN12 LARP4B POLD1 BRIP1 GEN1 GATA1 FAM135A THAP7 SMYD3 OGDH
HECTD4 FOXK1 AKAP1 PTBP2 RBBP5 MCU SAE1 TENM1 TMEM135 FCHSD2 FN1 FRYL DIS3L2 ARHGAP6 CEP135 WDFY1 MED15 RHBDD1 RNF213 EIF4G2 SEPHS1 CHD1L TTC8 RDX ARL6IP6
BTBD1 PHIP HSPA13 ANKRD27 SLF1 NLK GALNT2 SLC4A1 FGF13 PUM2 DCAF7 DNAJC6 RELN BABAM2 ADD1 CYBRD1 SPPL2A SLC2A13 CMSS1 POLR2A FNBP4 INTS9 HLCS ZC3H7B NIN
AKAP8L KIF18B FRMD8 EDARADD LATS1 TMEM50B SGMS1 ANXA11 GOSR1 CDC42BPA SUFU HMGCS1 WWOX PDCD7 LRRFIP2 NCOA6 NCOA2 TAX1BP1 EIF2A METAP1D JAK1 INSIG1 RBM20 RAB3GAP2 UBN1
INPP5F DHDDS HIP1 OCIAD1 RESF1 CSTPP1 ELP4 TRAP1 PRKX ATP1B3 CLYBL BTBD9 PARD3 EPB41 PRELID2 MRTO4 TBC1D22B HBA1 GLYAT SEC24A RAD51AP1 LAPTM4B PLCB1 EXOC5 NPRL3
STAT5B TMEM116 UBE2L3 PLEKHA8 SCN9A HBZ TYW1B TNRC6C RPL37 SNX6 ANO10 DOCK9 UBE2G1 CDC27 SLC20A1 GOLPH3L MAP4 GABPB2 FLVCR1 PDZD8 ZNF804B MSL2 MINDY2 H1-2 MED13L
LYRM4 NRDC UHRF1 PRKDC JMJD1C NDUFA10 DENND5A EXOC6B ZNF397 CRADD CERS6 STARD3 STMP1 TNK2 TIAM2 UBE4B CLIP2 ABHD18 AP3S1 TBCA ARMC1 ITPR1 SKP1 MPG MACO1
CALR EGF ARHGAP35 COG5 GTSF1 PPM1E RB1CC1 KARS1 FTO SLC30A9 SSBP3 FASTKD1 EHBP1 MARCHF7 APOC1 FHIT THRAP3 CPEB1 CUX1 OXCT1 LIN9 SPATS2 IBTK MEIOB SND1
KDM5B SREBF2 TMOD3 VWA8 SEC31A MAPK1 CPED1 MAPK6 PHYKPL PPP2CB FLOT2 SUMF1 MANBA LDLRAD3 UGDH BCAS3 ACADVL DNAAF9 TTBK2 WDFY3 CCND1 ELOVL6 SHTN1 MTG2 SSH2
DLGAP3 ANKRD23 TBL1X DYNC2I1 SLC39A11 LARS1 RABGAP1L U2SURP ZDHHC5 SLC30A5 MLXIP WDR70 COX19 ASAP2 KIF13B BCLAF1 COPB2 SLC16A1 CASP8AP2 MRPL32 RIPK1 CENPF HECTD1 TMEM164 ZNF407
DSCAM RFC3 SLC35E1 ZBTB38 MICU1 RORA MUSK PRMT7 ERC1 ACACA PDE11A ENOSF1 CFDP1 ASXL2 H2AC6 NFATC3 DENR SMYD4 IQGAP2 NFATC2 LEMD2 ANKMY1 PPP6R1 CDC25C PHF21A
STX18 UBE3C PDE8A RAB6A SESN3 CRTC3 BBX PSMA5 SNX4 ACSL3 TSR1 ABHD5 VPS13A NUDT4 SEPTIN11 BMP2K MRPL42 TBC1D9B E2F3 MFSD12 CHAF1A PPP2R1B HERC1 FDFT1

Down-regulated or lower (499):
AATF, ABHD2, ABHD3, ABL1, ABL2, ACAP2, ACSL4, ACTR3B, ACTR3C, ADAM10, ADAMTS14, ADAMTS3, ADGRE2, ADGRE5, ADGRV1, ADIPOR2, AFG3L2, AGAP1, AGAP3, AHCY, AHCYL1, AHI1, AK1, AKAP11, AKAP9,
ALDH1L2, ANAPC5, ANK3, ANKRD13C, ANKRD13D, ANKRD28, ANTXR2, AP2A1, ARHGAP15, ARHGAP18, ARHGAP21, ARHGEF3, ARIH2, ARL8B, ASH1L, ATAD2, ATG5, ATOSA, ATP6V0A1, ATP6V0E1, B4GALT5, BAZ1A, BAZ1B, BAZ2B, BCAT1,
BCOR, BCR, BIRC6, BLTP1, BLTP3A, BPTF, BRAF, BRD10, BRD2, BRD4, BZW2, CAB39, CALN1, CALU, CAPN2, CAPZA1, CAPZB, CASS4, CBFA2T3, CCM2, CCNY, CCT3, CCT6A, CD2AP, CDC45,
CDCA8, CDCP1, CELF1, CENPP, CEP128, CEP170, CEP295, CEP85L, CFAP161, CHD4, CHD7, CHD9, CLIC1, COA1, COG7, COPA, COPS3, COX4I1, CPSF6, CREBBP, CSNK1A1, CSNK1G2, CWC27, CYTH1, DCAF10,
DCAF6, DCTN2, DDHD1, DDI2, DDIT4, DDX6, DENND4A, DENND4C, DGCR2, DHX30, DIAPH1, DIAPH3, DIP2A, DIP2B, DNAJC2, DNAJC7, DNMT1, DOCK8, DPEP2, DPP8, DPY19L3, ECPAS, EGLN1, EIF1, EIF2B3,
EIF3A, EIF3B, EIF3J, EIF4B, ELF2, ENO1, EPB41L2, EPRS1, ERCC8, ESRRA, ESRRB, ESYT1, ETFA, ETV6, FAF1, FAM178B, FARS2, FASN, FAU, FBXL13, FBXO28, FBXW11, FKBP15, FLNA, FNDC3A,
FOSL1, FOXJ3, FTL, GABRG3, GANAB, GAPVD1, GATD1, GFOD1, GFPT1, GLB1, GLMN, GNGT1, GNPDA1, GOLGA4, GON4L, GPATCH2L, GPATCH8, GPBP1, GPC5, GPR107, GRAP2, GRB2, GRIN2D, GRSF1, GTF2H1,
GTF2I, HAT1, HCFC1, HDAC7, HDGF, HERC2, HLA-E, HMGA1, HMGXB3, HNRNPA2B1, HNRNPK, HNRNPR, HNRNPU, HS2ST1, HSP90AA1, HUWE1, HYCC2, IL27RA, IL6ST, ILRUN, IMMP2L, INTS10, INTS8, INVS, IPO7,
IQGAP1, ITCH, ITFG1, ITFG2, JARID2, KANSL1, KCTD11, KHSRP, KIDINS220, KIF2A, KMT2A, KMT2E, KPNB1, KYAT1, LCOR, LCORL, LDHB, LIMA1, LIMS1, LRBA, LRP12, LRPPRC, LRRC8B, LUZP1, LYPLA1,
MAGI3, MAN1A1, MAN1A2, MAP3K20, MAP3K4, MAP3K5, MAP4K4, MARF1, MBNL1, MCAM, MCM7, MDM4, MDN1, MED12, MED13, MED27, METTL16, MKI67, MKNK2, MMS22L, MOB1B, MOB3B, MORF4L1, MSH3, MSI2,
MTBP, MYO18A, MYO19, NAP1L1, NAP1L4, NAPG, NASP, NCAPG2, NCKAP1, NCOA4, NCOA7, NEK1, NF1, NFAT5, NFE2, NFE2L2, NFXL1, NGLY1, NKTR, NLN, NOP58, NPEPPS, NR2C2, NR2F2, NR6A1,
NRF1, NSA2, NSD1, NSD3, NT5DC1, NUFIP2, NUP155, NUP160, NUP210, NVL, OSBPL8, OSBPL9, P2RX1, P4HB, PABPC1, PACS1, PAXBP1, PCDH9, PCMT1, PDLIM5, PEX14, PGK1, PHF20, PHF3, PIK3CB,
PIK3CG, PIP5K1B, PKN2, PLEKHM2, POLA1, POM121C, POTEF, POU2F1, PPIP5K2, PPM1D, PPM1G, PPP1R21, PPP2R5A, PPP3CA, PRC1, PRDX1, PRDX5, PRKCA, PRKCB, PROC, PRPF40A, PRRC2B, PSMA7, PTGES2, PTPN1,
PTPN7, QPRT, RAB10, RAB11FIP1, RAB27A, RAB7A, RAB8B, RABEPK, RALGAPA1, RAP1B, RASSF3, RBBP4, RBBP6, RBM25, RBPJ, RCOR3, REST, RFX3, RHAG, RHOBTB3, RHOH, RICTOR, RIOK3, RLF, RMND1,
RNF121, RNF24, RO60, RPAP3, RPL11, RPL15, RPL19, RPL23, RPL28, RPL4, RPL8, RPRD2, RPS15, RPS16, RPS19, RPS2, RPS23, RPS27A, RPS6, RPSA, RPTOR, RPUSD3, RREB1, RYK, SAFB,
SATB2, SCAF8, SCARB1, SCG3, SDHA, SEMA3A, SENP5, SETD2, SETDB2, SF3A3, SFPQ, SFTPA2, SIPA1L1, SKI, SLC12A2, SLC2A3, SLC30A6, SLC6A6, SLC7A11, SLCO2B1, SMC1A, SMC4, SMG6, SMURF1, SNRPB,
SORBS1, SOS1, SOS2, SPIRE1, SPPL3, SPRED1, SPRED2, SPTBN1, SPTLC2, SQSTM1, SRGN, SRP72, SRPK2, SRRM1, SRSF10, SSB, SSH1, SSR1, ST6GAL1, STON2, STXBP5, SZRD1, TAC4, TAF15, TAF4,
TAOK3, TBC1D4, TBC1D8, TBL1XR1, TCF12, TENT2, TEX15, TFCP2, TFG, TGFB1, TGOLN2, THADA, TIMP1, TK1, TLK1, TMBIM6, TMED5, TMEM161A, TMEM184B, TMEM87A, TNIK, TNRC6B, TOP3A, TPM3, TPR,
TRAPPC10, TRIP11, TRIP12, TRMT2B, TRPC4AP, TRPM7, TSC22D2, TTC1, TTC7B, TUT7, TYW1, UBA2, UBE2E1, UBE2N, UBR3, UBR4, UBR5, UBXN7, UNC13D, UPF2, UPF3B, URB1, UTP6, VAPA, VCL,
VIM, VPS13C, VWDE, WASF2, WDR26, WDR43, XIAP, XPO5, XPR1, YES1, ZC3HAV1, ZC3HC1, ZCCHC7, ZCCHC8, ZFYVE28, ZKSCAN1, ZMYND8, ZNF175, ZNF280B, ZNF292, ZNF430, ZNF518A, ZNF791, ZNF83

Gene list: K562 EED226 10UM 24H
